# BRD-K31342827_GF-109203X_NCIH2073_6.0_h_12.12_um

Organism: Homo sapiens
Source: Harmonizome dataset LINCS L1000 CMAP Signatures of Differentially Expressed Genes for Small Molecules
Set type: small molecule perturbation
Association: gene-small molecule associations by differential expression of gene following small molecule perturbation
Measurement: gene expression by L1000 assay

Increased expression (75):
1060P11.3, ABCB6, ADCY9, ADO, AHSG, ANKRD10, APOA2, ASRGL1, BHLHE40, BHLHE41, CA2, CCDC85B, CCN3, CCP110, CRIP1, CRK, CYP51A1, DHCR24, DHCR7, DUSP14, DUSP7, EBP, ENO2, FDFT1, GAL,
GALNT6, GLS, GLUL, GPR88, GPX4, H1-0, H2AC25, HDAC9, HMGCR, HMGCS1, HMOX1, HOXC6, IDI1, IL1R2, INSIG1, KLK11, LDLR, LOC100505650, LSS, MCAM, MSMO1, MUC4, NMU, NOAZFP, PANK3,
PDP1, PENK, PLCB1, PNMA1, PPP1R3C, PXMP2, RHOQ, RSL1D1, SC5D, SCD, SCGB2A2, SCRN1, SERPINC1, SERPINE1, SESN1, SLC6A8, SPINK2, SQLE, ST6GALNAC2, STC2, TFAP2B, TMEM97, TSC22D3, TUBB2A, ZMAT3

Decreased expression (61):
- PTCH1 (patched 1)
- BASP1 (brain abundant membrane attached signal protein 1)
- SEMA3C (semaphorin 3C)
- TFPI (tissue factor pathway inhibitor)
- WNT5A (Wnt family member 5A)
- MYO10 (myosin X)
- SRGN (serglycin)
- ZMYND8 (zinc finger MYND-type containing 8)
- ELK3 (ETS transcription factor ELK3)
- CXCL8 (C-X-C motif chemokine ligand 8)
- PON2 (paraoxonase 2)
- FSTL1 (follistatin like 1)
- WWTR1 (WW domain containing transcription regulator 1)
- MET (MET proto-oncogene, receptor tyrosine kinase)
- TNFSF10 (TNF superfamily member 10)
- PLS3 (plastin 3)
- CLPX (caseinolytic mitochondrial matrix peptidase chaperone subunit X)
- GPR171 (G protein-coupled receptor 171)
- DCN (decorin)
- S100A9 (S100 calcium binding protein A9)
- LXN (latexin)
- NCALD (neurocalcin delta)
- S100A8 (S100 calcium binding protein A8)
- CD24 (CD24 molecule)
- PBX1 (PBX homeobox 1)
- ID1 (inhibitor of DNA binding 1)
- NPTX1 (neuronal pentraxin 1)
- IFITM1 (interferon induced transmembrane protein 1)
- STAMBP (STAM binding protein)
- TGM2 (transglutaminase 2)
- HSPA1A (heat shock protein family A (Hsp70) member 1A)
- VAMP8 (vesicle associated membrane protein 8)
- ZNF586 (zinc finger protein 586)
- AQP3 (aquaporin 3 (Gill blood group))
- ITK (IL2 inducible T cell kinase)
- CDC42BPA (CDC42 binding protein kinase alpha)
- RGS2 (regulator of G protein signaling 2)
- UBE3C (ubiquitin protein ligase E3C)
- CTSC (cathepsin C)
- TM4SF1 (transmembrane 4 L six family member 1)
- CST1 (cystatin SN)
- CAMK2N1 (calcium/calmodulin dependent protein kinase II inhibitor 1)
- BEX3 (brain expressed X-linked 3)
- EGFR (epidermal growth factor receptor)
- RNF167 (ring finger protein 167)
- STX1A (syntaxin 1A)
- ADD3 (adducin 3)
- NTS (neurotensin)
- NRIP1 (nuclear receptor interacting protein 1)
- TARP (TCR gamma alternate reading frame protein)
- COL4A5 (collagen type IV alpha 5 chain)
- CDH11 (cadherin 11)
- TFPI2 (tissue factor pathway inhibitor 2)
- CLC (Charcot-Leyden crystal galectin)
- LAMB1 (laminin subunit beta 1)
- SLPI (secretory leukocyte peptidase inhibitor)
- CSGALNACT1 (chondroitin sulfate N-acetylgalactosaminyltransferase 1)
- NRP1 (neuropilin 1)
- CEP15 (centrosomal protein 15)
- SLC16A3 (solute carrier family 16 member 3)
- VCAN (versican)
